Gene list: TMPO
Species: Homo sapiens
Database: Harmonizome dataset CM4AI KOLF21J CRISPRi Gene Perturbation Atlas
Description: thymopoietin. The protein encoded by this gene resides in the nucleus and may play a role in the assembly of the nuclear lamina, and thus help maintain the structural organization of the nuclear envelope. It may function as a receptor for the attachment of lamin filaments to the inner nuclear membrane. Mutations in this gene are associated with dilated cardiomyopathy. Alternatively spliced transcript variants encoding different isoforms have been noted for this gene. [provided by RefSeq, May 2010] (NCBI Entrez Gene Database, 7112)
Set type: gene perturbation
Association: gene-gene perturbation associations by differential expression of gene A following perturbation of gene B
Measurement: gene expression by RNA-seq

Increased expression (224):
AKR7A3, SLITRK1, FBXO40, BAAT, CLNK, ADGRG1, LIM2, MGAM2, NUGGC, F11, LYVE1, FOXP3, LTB, NWD2, PABPC1L2B, AGTR1, SGPP2, KIF1C-AS1, CSP2, PRDM7, TEX46, CSDC2, LIX1, PRR15L, UBXN10,
PIGZ, CYP26C1, SLC22A10, SYCP2, UMOD, SERPINE1, SRL, TAS2R3, WEE2, SERPINA10, TMPRSS11F, OSR2, MAS1, C2orf78, ASGR2, CLEC14A, LGALS2, BMP3, PRDM13, KIF2B, PRLH, TDRD9, TDRD6, ANKRD34A, UNC45B,
GPR26, LUZP4, ADH1A, CEP295NL, GJB4, SPDYE8, CCDC9B, STING1, ROPN1B, ELOVL3, SLC2A2, ABCC12, ASB5, TBX10, ANGPTL8, CBLIF, CLXN, LITAFD, WASL-DT, MAJIN, SOFU1, RNF227, TAFA3, LOC128125816, SPATA46,
SDR16C5, SYT15, SLPI, CALCA, HPR, ZSWIM2, TRIM68, PCDHA2, ELAVL4, GRXCR1, SIM2, TLR1, RNF113B, CCDC42, HNF1A, GPR83, CNTFR, SBSN, ATP2B3, GSC, OR2L5, SPDYE6, DAND5, SEMG1, KCNK4,
BRDT, EDN3, UBQLNL, PRSS2, KLHL41, RNASE12, TMEM132E, DACT3, SYNGR4, CXCR6, MAPK11, ACSM1, SLFN12L, CIDEA, CYP46A1, C10orf120, SLC25A52, RNASE11, GOLGA6D, FBXO47, LY6G6D, NKX6-2, GPR150, KLHDC1, PLA2G2A,
ESPNL, SFTA2, CHI3L2, TAT, MUC17, CALHM3, NIPAL4, SPATA4, APOC4, IL36R, RANBP3L, ODF1, SLC36A2, IL18RAP, MSLN, CYP2C19, CEMP1, APOL6, PLA2G1B, IL33, CD86, ZPLD1, TEX36, SSX3, TMEM156,
RTN4RL1, DEFB134, AOC1, SLC10A6, CCDC87, AMIGO3, PPEF2, MMRN1, PODN, GPD1, PNLDC1, MAGEC3, SPAG8, DNAI2, PDCD5, RAB24, SCRG1, GTF3C1, ZEB2, TGDS, ZNF875, BAIAP3, CDYL2, MTAP, SUGP1,
GLYR1, CPAP, RPL7L1, BIRC2, ADORA1, PHAF1, ACIN1, VSTM2A, ANPEP, TMEM229B, KCND3, HSD11B1, LOXHD1, SH2D7, DBNL, IL40, RPS8, EIF3A, SFRP5, OR10A2, RHBDF2, AGA, PLEKHG3, CEP152, FAU,
CARMIL2, ANKLE2, DTD1, PRR15, TMEM258, MICOS10, TMEM14A, TSLIG3A, ZDHHC8, PAQR4, FSBP, CINP, ZMYND19, TAF2, PLEKHO2, MEI1, MRPL13, CCDC110, IRF7, CHID1, NUDC, FLYWCH2, SET, ATF7IP2

Decreased expression (105):
C1QTNF7, LMNTD2, HIPK4, USP35, CFD, RSPH10B2, CHADL, CIITA, EGFLAM, P2RX7, PRRT4, NRSN1, VCX3B, ZNF575, C9orf57, ATOH7, ZNF436, CX3CL1, LHX1, PTGDR, FAM186B, ALDH3B1, OR52N2, SPINK6, H3-7,
PLA2G2C, FNDC11, AKAP14, GDPD3, PCDHGB3, DERPC, SMIM17, PCDHGB2, IQCJ, ZBTB42, IL1A, KCNN4, LRRC56, OXER1, CDH2, TFAP2E, RAB4A, HSF2BP, XKR8, CENPK, XPO7, CDR2, NIBAN1, TMPO, OPA1,
DMWD, WDR6, ANOS1, TAFA4, HABP4, RASSF1, MFGE8, CCDC28B, C1QTNF2, FAM110D, SCN3B, SLC27A1, FGF18, NLK, LPCAT1, LRIG1, TOMM34, GSTO1, RAB12, GNG12, C6orf136, MYO1E, ZFHX2, COMMD8, TACO1,
TGFA, MIMS1, TOX3, COQ8B, ERRFI1, PJVK, STARD8, ANKRD7, COL8A1, PIK3R5, OR2H2, CDK7, PLCB1, TNFRSF12A, ITGB5, IL27RA, CKB, ACOT11, ACSBG2, CASP2, CNEP1R1, TMSB15C, C7orf78, EXOSC7, DUOX1,
CAT, SOX3, ABHD17B, SAFB, EDC3
